BRD-K63102090
Homo sapiens, Harmonizome dataset LINCS L1000 CMAP Chemical Perturbation Consensus Signatures

Set type: small molecule perturbation
Association: gene-small molecule associations by differential expression of gene following small molecule perturbation
Measurement: gene expression by L1000 assay

Increased expression (222):
FZD1 H2BC12 FMOD CPA3 ACTR10 IL33 RTRAF TEFM ZNF430 RELN LAMC2 PSMB7 ZNF135 HS3ST1 MRAP MYH11 RANBP1 MYL12B CCNB1 NDUFS4 GJA4 PSMA3 MANF COQ3 PFDN4
TBL1Y NOL11 ZCCHC4 ENTPD3 FCER1A CSN1S1 GTF2H5 CDYL DCTN3 FH ST18 CEP295 RPL38 NMBR PSMD14 DLX5 VPS35 TPBG SEPTIN7 UNC50 SPATA7 CCDC30 EEF1E1 ZWINT APEX1
RALGPS2 RBMX GPN1 MSANTD2 IFT74 PLCXD1 ZKSCAN7 PAPPA2 MS4A4A C3AR1 METTL5 DLGAP1 COMMD8 PSMB2 PSMA2 CCL21 THYN1 RERGL RMI1 EIF3H SPP1 CCT4 BMI1 ATP5MG GLRB
CD84 TPSAB1 PSMD12 HTR2C PSMC1 RAN FGF9 SCGB1D1 PSMC6 PSMA1 TCN1 UTP11 MTHFD1 PSMB4 PCLAF PSMA7 CDKN2AIP PDCD10 ACTR3 GSTO1 DYNLRB1 E2F5 NABP1 GRIA2 COPS4
DPM1 ALOX5AP PLN F13A1 CYTIP RPAP2 KLF3-AS1 WNT2B MEAF6 MARCHF1 NDUFB2 PSMG2 CCNB2 HIGD1B NDUFB4 TMEM248 PDCL PQBP1 IFT46 BEND5 KIT DCTPP1 NPY5R ZFPM2 RBM7
MRPS28 USE1 VTI1B CYP2A6 ZEB2 FKBP3 NHLH2 EIF1B EIF3I ICAM4 HMGB3 COL4A4 ZNF253 TNFAIP6 ZNF117 ZNF274 WTAP RPL34 TRIT1 ARPC3 SMIM8 DDHD2 SDHD TAS2R10 ZNF91
LRRC37A3 TXNL1 VSIG4 RAB22A TBCA POLR3K DCN HINT1 BTN2A1 MFAP4 SDHB TUBB6 STRN3 TAS2R14 ZNF224 TMEM260 DYNC2LI1 ARPC5 ZNF410 NDUFA8 DHRS7B SCN3A RAB40A SETBP1 ZFP30
GALNT12 RHEBP1 GPX2 PIGC PPIC STXBP2 TMPRSS11E ADAM28 MRPL3 COX11 AQP1 NIF3L1 IL7 ZNF250 TUBGCP4 ITGB3BP COPS3 GPX7 CPQ TIMM17B TCTN1 LSM1 GINS2 CLEC5A MS4A2
DPY19L2P2 ITM2A POPDC2 BZW1 VPS50 PTRH2 MAP3K8 COL14A1 TGIF1 ZNF273 CNIH1 RPL10A CCN3 ACYP2 MNDA GGH TPM1 ELOC PHC3 RFXAP MAGOHB DCTN6

Decreased expression (244):
PDHX MICAL1 SCARB1 DDIT3 WDTC1 CLPB SCAMP4 CYB561 MTUS1 INPP5K SIGIRR DNM2 CA5BP1 TBC1D8 ZBTB24 CD151 TMEM53 TBCD IL17RC FGFR2 PECR CATSPERZ ABCA3 INTS1 CSNK1G2
RHOG ZNF580 ACTN4 GAA NAPA LMBR1L SF3A2 CLIP2 SBNO2 EPHB4 PCDH1 TNK2 DNAJB2 RNPEPL1 DGKZ RNF10 ARIH1 LONP1 ATG9A PLAAT3 ACVRL1 PNPLA6 SGTA PTCH2 BMPR2
ZNF408 CHSY1 TMEM132A CASZ1 PPDPF ABCD1 SMPD2 LSS KIAA0040 KHK SREBF1 HDAC5 KRT81 WNT10B DAPK3 PRMT2IP SUN1 LMF2 SREBF2 TMEM131L ECE1 SGSM3 RANGAP1 FADS3 RBCK1
IZUMO4 PTTG1IP PIDD1 ARHGAP33 TAOK2 SLC8B1 RUNX3 APBB1 PRR36 NPAS2 ENTPD6 LIMK2 TOLLIP IMPDH1 SIPA1 PYGB SLC6A8 LRCH4 MAP3K11 RAP1GAP2 HR ADGRL1 FZR1 GADD45B EDN1
ARHGEF10 RHBDD3 INTS11 FOXH1 MAPK8IP3 FBXW2 SLC9A1 R3HDM4 ZFAND3 TAF15 MGAT1 SLC6A9 AAMP PLAG1 CYB5R2 JAG2 SMG6 PCNX2 CACNB3 ABCA7 REEP4 ZYX FAM174B CLDN11 NCLN
MAPK11 CALML5 DPYSL2 MED16 CRYBG1 MXD3 DEPP1 POU5F1P3 GPC1 AMH PPM1G G6PD SLC5A5 CTSD ERF AGER SAC3D1 SH3TC1 POLR2E XAB2 MCM3AP TENM3 ANK3 ADAM15 PDLIM2
SLC35F6 RLBP1 ZNF263 GSK3A DDX41 GRINA RNF208 PIP5K1C FKBP10 PLA2G6 ZNF668 CLN3 PRAMEF11 SUPT6H NBEAL2 CXADR CDR2L ST8SIA5 GAL3ST1 ALLC TIMM44 DUSP14 DOC2A DYRK1B ZBTB48
EEF1A2 CTDSPL TMEM214 LINC03124 SH3GL1 TUBGCP2 GRPR ATP6V0C ESRRA CDC25B PLPPR2 SAMD4B DGKQ ANKZF1 ATF4 BORCS6 CHCHD7 IL13RA1 CBS MZF1 PLXNB3 TOM1 MAP4K2 ADGRB2 SYNPO
SDC3 POU5F1B KLC2 SUPT5H BMP6 PGRMC2 CCDC9 FBXL8 MOGS PLXND1 AMBRA1 ZNF358 AURKAIP1 GPX4 FJX1 LPP ALDOC TRABD CDK16 CHAF1A NFE2L1 TKFC F2R FBXL18 WBP2
SOX10 C22orf46P CLPTM1 ATAD3A POLRMT DUSP8 IL17B PGC PRR15L L1CAM MAPK3 ASAP3 IRF2BP1 DAP SECTM1 PRKACA KCNQ1 SUOX PEX16
